Organism: Mus musculus
Source: Enrichr library Drug Perturbations from GEO
Set type: genes differentially expressed after treatment with a drug or compound
Resource: http://www.ncbi.nlm.nih.gov/geo/

Up-regulated or higher (283):
Clip1, Rabac1, Hadha, 6720475J19Rik, Coq8a, Sptbn1, Srsf5, Ctla2a, Plet1os, Prdx5, Pygb, Etfb, Smyd2, Ttn, Tuba4a, Cox4i1, Pccb, Synpo2l, Gpi1, Pabpc4, Plaat3, Rpl3, Calr, Bloc1s1, Tacc2,
Rpl23, Actb, Anxa5, Ldb3, Lims2, Eci1, Col3a1, Nppa, Gna11, Stmp1, Rps5, Adprhl1, Des, Cst3, Obscn, Csde1, GM19558, Ndufb7, Apoe, Irs1, Ndufv1, Nr4a1, Hsp90b1, Rps23, Serpinb6b,
Myoz2, Fam174b, Myom2, Tgtp1, Bag3, Snrpg, Acta1, 1110002E22Rik, Col4a2, Tuba8, Inpp5a, Mlip, AY036118, Nceh1, Srp68, Mrps16, Nrp1, Uqcrb, Plin3, Bgn, Tns1, Clic5, Ybx1, Rps27rt, Actn2,
Nuak1, Arhgef12, Phlda1, Comt, Clu, Tspan3, Rpl26, Mylk3, Tob1, Parm1, LOC100044627, Pdk4, Iscu, Egr1, Rpl28, Psmb7, Rcan1, BC094435, Erdr1x, B2m, Myh6, Lpl, Rplp0, Slc16a1, Aplnr,
Hmgn1, Tnni3, Tmx1, 2310022B05Rik, Ndufs2, Uqcrh, Eef2, Uqcrc1, Suclg1, Pomp, Btg2, Actg1, Pygm, Pacsin2, Psmc3, Rpl5, Hspb6, Rps18-ps6, Lbh, Doc2g, Capns1, Cyp26b1, Hbb-b1, Ctdsp1, Tpm1,
Gapdh, Manf, Gm9790, Hsp90ab1, Ppp1ca, Rps29, P4hb, Nppb, Ndufb9, Tnfrsf12a, Gm5526, Iigp1, Tnnt2, Fsd2, Ssh2, Rnaset2b, Mybpc3, Popdc2, Myocd, Ddb1, Naca, Snrnp27, Sparc, Tmem205, Atp5po,
Col4a1, Gm7334, Myzap, Twf2, Nexn, Rpl36, Sqstm1, Rpl10, Saraf, S100a13, Arl6ip5, Myh7, LOC100504120, Lmcd1, Myom1, H4c3, Cox6c, Cox7a1, Hsd17b10, Dusp1, Ldhb, Pdk2, Adss1, Hnrnpu, Myl3,
Ankrd23, Aplp2, Rplp2, Ech1, Gm8225, Eif3c, Plpp3, Tpi1, Idh2, Eef1a2, Csrp3, Gm10268, Aco2, Flnc, Rpl35a, Pgam2, Rpl7a, Acadl, Rpl4, Prpf19, Dnajc15, Rps27a, Pxmp2, Tm4sf1, Ndufa2,
Psma7, Eif2b4, Gm5805, Ntn1, Ndufa3, Alpk2, Pcbp2, LOC100505088, Tuba1b, Sparcl1, Xirp1, Rps9, Trim54, Rrad, Ivns1abp, Ndufa5, Ppif, Cldn5, Atp5pd, Got2, Ehd4, Atp5me, Timm10, Alad, Hk2,
Decr1, Uba52, Hes1, Rpl11, Ndufa6, Cdc42ep3, Cop1, Bsg, Tmem176b, Prkar1a, Nckap1, Dnajc8, Eif1, Sptan1, Tsc22d4, Ero1a, Oat, Rps14, Kdr, Lamb2, Gpam, Larp4b, Nrap, Trp53inp2, Rpl9,
Myo18a, Mdh2, Gpx3, Gvin1, Atp5f1b, Rps15, Hspa5, Fos, Rps17, Rps12, Cpt1b, Sult1a1, Bckdha, Acadvl, Vcp, Rhob, Rpp21, Tpt1, Pkm, Pah, Rps11, G0s2, Tmsb4x, Cish, Slc25a34,
Nme2, Ndufv2, Ankrd1, Ctsd, Rpl6, Gm13430, Cdh2, Ndrg2

Down-regulated or lower (317):
Dld, Tecr, Jtb, Oaz1-ps, Chchd2, Ndufs8, Smpx, Prps1, Rpl17, Cox6a1, Mrfap1, Tcaim, Dstn, Asb2, Myl2, Timp4, Gid8, Sod2, Sdhd, Lmod2, Klf9, Amd1, Ephx1, Itgb1bp2, Rps24,
Emc2, Atp5pf, Rps10, Cct6a, Sgk1, Snrpn, Immp1l, Tma7, Cox6b1, Phyh, Mrpl39, Mpc2, Hint1, Oaz1, Hopx, Bola3, Pdhx, Psma2, Rpl23a, Mrpl16, Rheb, H2bc13, Rpl35, Hadhb, Cisd1,
Uqcrfs1, Sucla2, Tcim, Rnf128, Coxfa4, Prdx2, Mrpl30, Cnbp, Ndufb5, Pim3, Eif4a2, Dlat, H3f5, Rhobtb1, Mtx2, Cyc1, Gm2710, Echs1, Fabp3, Map1lc3a, Slc25a33, Pebp1, Tmem126a, Slc25a20, Eef1a1,
Prdx1, Actc1, Gm16409, Usp2, Fth1, RAB1, Usp5, Mtfp1, Pln, Ubc, Hspb1, Ano10, LOC100503721, Ldha, Trim63, Nap1l4, Pgm5, Hsph1, Rnf217, Idh3a, Rpl27, Taldo1, Asb15, Cox6a2, Atp5mk,
Serinc1, Eno3, Ifitm2, Zbtb16, Kcna5, Cacybp, Pdhb, Bdh1, Psmb4, Gsn, Cycs, Rdm1, Nsfl1c, Mylk4, Tcap, Isca1, Abhd11, Etfdh, Rpl3l, Cacna1c, Lamtor3, Acyp2, Rnf7, Kpna2, Gm6788,
Fhl1, Srl, Fig4, Mela, Ghr, Ckmt2, Ttll1, Herpud1, GM3601, Cox5a, Tsc22d3, Fnip2, Rpl18a, Sar1b, Gm10709, Skp1, Ndufc2, Sptssa, Slc25a4, Ndufb11, Psme1, Cebpb, Pink1, Morf4l1, Dcaf11,
Alkbh5, Lamp1, Ndufa13, Rpl31-ps12, Rbbp7, Serinc3, Ank, Neurl2, Atp5f1e, Slc2a4, Ndufs1, Hbb-b2, Ndufa1, Fundc2, Akr1a1, Fau, Hsp90aa1, Myot, Pkig, Htra1, Ndufs5, Atp5mc1, Bckdhb, Rab5a, Ryr2,
Glul, Rpl13a, Gm10221, Dcn, Gatd3a, Abcc9, Iqschfp, Ghitm, Ss18l2, Polr2i, Rps2, Vti1b, Cox5b, Mgp, Fxyd1, Polr2g, Frmd5, Kdg4, Polr2k, Creg1, Hccs, Hba-a1, Atp5f1c, Slc25a5, Hjv,
E430024C06RIK, Dnaja1, Snrk, Map1lc3b, Maob, Ly6c1, Acot13, Reep5, Aldoa, Nudt4, Slc25a11, Vegfb, Mcl1, Lamtor1, Hspa1a, Calm2, Coq9, Tecrl, Atp5pb, Corin, Nop10, Hax1, Lum, Got1, Mff,
Ddit4, Dhx15, Pyurf, Pcna, Etfa, Ogn, Mrpl42, Gabarap, Rplp1, Gm4076, Depp1, Shld1, Sesn1, Aifm1, Dnajb1, Mpc1, Capza2, Ces1d, 1200015M12Rik, Irf2bp2, Mrps34, Ube2d3, Rp9, Rpl13, LOC100048552,
Ndufb6, Pam, Idh3g, Txnip, Laptm4a, Noct, Hibadh, BC004004, Hspa8, Tcp11l2, H2az1, Romo1, Nptn, Esd, Lrtm1, Rps6-ps2, Sumo2, Ccng1, Mcts1, Mospd1, Ubb-ps, Rcan2, Atp5mc3, Mrpl40, Selenop,
Vim, Rpl27a, Dbp, Coq10b, Serping1, Paics, Dbi, Rpl39-ps1, Wnk1, Hspa1b, Rpl32, Mid1ip1, Akr1b1, Nampt, Uqcrc2, Slc25a3, Ugp2, Msra, Tmem38a, Psma5, Timp3, Mt1, Fbxo8, Cd36, H2bc4,
Ppil1, Atf1, Eif5a, Picalm, Itm2b, Rpl17-ps10, Ctsl, Rpl8, Sar1a, Ackr3, Mknk2, H3f3a, Uqcr10, Mdh1, Hspd1, Acsl1, Plekhf1

Gene list: coenzyme Q10 5281915 mouse GSE15129 sample 3454
Study: GSE15129
